Gene set: BB-00-UK69_0.01uM
Species: Homo sapiens
Database: Harmonizome dataset NIBR DRUG-seq U2OS MoA Box Gene Expression Profiles
Description: Dose=0.01uM, Metyrapone, Cytochrome P450 CYP11B1 (Steroid 11-beta Hydroxylase) Inhibitors;Mineralocorticoid Receptor (MR) Antagonists;11-beta-Hydroxysteroid Dehydrogenase Type 1 (11beta-HSD1) Inhibitors targeting CYP11B1, HSD11B1, NR3C2 (Novartis, 4174)
Link: https://pubchem.ncbi.nlm.nih.gov/compound/4174
Set type: drug perturbation
Association: gene-drug perturbation associations by differential expression of gene following drug perturbation
Measurement: gene expression by RNA-seq

Increased expression (1):
- GBP5 (guanylate binding protein 5)

Decreased expression (3):
ZNF358, ANAPC2, FOXK2
